Gene set: 4EGI-1_NCI-H596
Species: Homo sapiens
Database: Harmonizome dataset Tahoe Therapeutics Tahoe 100M Perturbation Atlas
Description: 4EGI-1 perturbation in NCI-H596 cell line (Tahoe Therapeutics)
Set type: drug perturbation
Association: gene-drug perturbation associations by differential expression of gene following drug perturbation
Measurement: gene expression by RNA-seq

Increased expression (100):
AKAP12, PABPC1, EGFR, VIM, FTH1, GBE1, FN1, PITPNC1, KRT18, JMJD1C, KTN1, AKAP13, RPS6, FTL, ARIH1, ACTG1, SDK1, BAIAP2L1, IMMP2L, PTK2, SBF2, HMGA1, AHNAK, ERC1, HELZ,
BNIP3L, APLP2, ZSWIM6, PKN2, RPL26, MSI2, EML4, SENP6, GOLGA4, RPL35A, FMNL2, MAGI2, MGAT5, ZNF638, RPLP0, TPT1, BIRC6, TPM4, UBE2D3, NCOA3, EGR1, RPLP1, SPTBN1, AKAP9, HSP90AB1,
DSPP, EEF2, NDRG1, NFAT5, RPLP2, TTC3, HERC4, SLTM, UBE2R2, ARHGAP32, DNAJC5, EXOC4, ASAP1, LRRFIP1, ITGA2, ABL2, SEC31A, UACA, FNDC3B, PRRC2C, KANSL1, ASPH, NAMPT, ENO1, RPL32,
RPS3, RPS24, HSPD1, BRIP1, EPB41L2, PDE4D, GLIS3, SIPA1L1, GNAQ, RPS8, CD55, MYO1E, HSP90B1, RASSF8, RPL7A, AGAP1, MAP4, CHD1, RABGEF1, SOS1, PLOD2, LOXL2, VPS13B, TANC2, KCNMA1

Decreased expression (89):
- PTMA (prothymosin alpha)
- HSPA5 (heat shock protein family A (Hsp70) member 5)
- PDE10A (phosphodiesterase 10A)
- LDHA (lactate dehydrogenase A)
- GAPDH (glyceraldehyde-3-phosphate dehydrogenase)
- NUP58 (nucleoporin 58)
- PARD3 (par-3 family cell polarity regulator)
- TIMP3 (TIMP metallopeptidase inhibitor 3)
- SMYD3 (SET and MYND domain containing 3)
- RTN4 (reticulon 4)
- ANXA2 (annexin A2)
- SEMA3A (semaphorin 3A)
- POLR2A (RNA polymerase II subunit A)
- RLF (RLF zinc finger)
- RPL23 (ribosomal protein L23)
- SIPA1L3 (signal induced proliferation associated 1 like 3)
- HMGA2 (high mobility group AT-hook 2)
- ARID1B (AT-rich interaction domain 1B)
- RPS25 (ribosomal protein S25)
- TMTC2 (transmembrane O-mannosyltransferase targeting cadherins 2)
- CDH13 (cadherin 13)
- PKM (pyruvate kinase M1/2)
- ACTN4 (actinin alpha 4)
- DST (dystonin)
- TRIO (trio Rho guanine nucleotide exchange factor)
- PSD3 (pleckstrin and Sec7 domain containing 3)
- COL5A1 (collagen type V alpha 1 chain)
- ADAM10 (ADAM metallopeptidase domain 10)
- HNRNPC (heterogeneous nuclear ribonucleoprotein C)
- GPC6 (glypican 6)
- LAMB3 (laminin subunit beta 3)
- TMSB10 (thymosin beta 10)
- HSP90AA1 (heat shock protein 90 alpha family class A member 1)
- SLC2A3 (solute carrier family 2 member 3)
- EXT1 (exostosin glycosyltransferase 1)
- RPS27A (ribosomal protein S27a)
- EIF3H (eukaryotic translation initiation factor 3 subunit H)
- WAC (WW domain containing adaptor with coiled-coil)
- RPS19 (ribosomal protein S19)
- RBPJ (recombination signal binding protein for immunoglobulin kappa J region)
- GULP1 (GULP PTB domain containing engulfment adaptor 1)
- RPS12 (ribosomal protein S12)
- MYH9 (myosin heavy chain 9)
- VCL (vinculin)
- CNKSR3 (CNKSR family member 3)
- FLNB (filamin B)
- PGK1 (phosphoglycerate kinase 1)
- UBC (ubiquitin C)
- ZBTB20 (zinc finger and BTB domain containing 20)
- SBNO1 (strawberry notch homolog 1)
- NAV2 (neuron navigator 2)
- RPL31 (ribosomal protein L31)
- CTNNA1 (catenin alpha 1)
- MAP4K4 (mitogen-activated protein kinase kinase kinase kinase 4)
- CXCL8 (C-X-C motif chemokine ligand 8)
- SRPK2 (SRSF protein kinase 2)
- FRYL (FRY like transcription coactivator)
- MCL1 (MCL1 apoptosis regulator, BCL2 family member)
- ATP2B1 (ATPase plasma membrane Ca2+ transporting 1)
- IGFBP3 (insulin like growth factor binding protein 3)
- MYCBP2 (MYC binding protein 2)
- ARHGEF12 (Rho guanine nucleotide exchange factor 12)
- EFNA5 (ephrin A5)
- PPFIBP1 (PPFIB scaffold protein 1)
- MYO10 (myosin X)
- HNRNPA2B1 (heterogeneous nuclear ribonucleoprotein A2/B1)
- STC1 (stanniocalcin 1)
- MT2A (metallothionein 2A)
- HDLBP (high density lipoprotein binding protein)
- SETD5 (SET domain containing 5)
- SEPTIN2 (septin 2)
- CCNI (cyclin I)
- DOCK4 (dedicator of cytokinesis 4)
- SUPT3H (SPT3 homolog, SAGA and STAGA complex component)
- EIF5B (eukaryotic translation initiation factor 5B)
- PUM1 (pumilio RNA binding family member 1)
- KMT2A (lysine methyltransferase 2A)
- RAD51B (RAD51 paralog B)
- FUS (FUS DNA/RNA binding protein)
- KMT2C (lysine methyltransferase 2C)
- CANX (calnexin)
- NPM1 (nucleophosmin 1)
- KIF5B (kinesin family member 5B)
- ZNF292 (zinc finger protein 292)
- LRMDA (leucine rich melanocyte differentiation associated)
- ERO1A (endoplasmic reticulum oxidoreductase 1 alpha)
- ITGB1 (integrin subunit beta 1)
- SMURF1 (SMAD specific E3 ubiquitin protein ligase 1)
- NALF1 (NALCN channel auxiliary factor 1)
